GSE193258,GSE193259 2 V 3 OSIMERTINIB HUMAN
Homo sapiens, Enrichr library RummaGEO DrugPerturbations 2025

Study: GSE193258, GSE193259
Set type: genes differentially expressed after treatment with a drug or compound
Resource: https://rummageo.com/

Up-regulated or higher (539):
AATF, ACAD10, ACADM, ACADS, ACSM5, ACVR1B, ACVR2B, ADAM22, ADRA1D, AFF4, AGAP2, AGAP9, AGO2, AKAP10, AKR1B10, ALOX12, ALPK3, AMDHD2, AMPD2, AMTN, ANAPC5, ANPEP, ARFGEF1, ARHGAP42, ARHGAP9,
ARHGEF7, ARSL, ASAP1, ATF7IP, ATG4C, ATG7, ATN1, ATP1A4, ATP6V0B, ATP6V1C1, ATPAF1, AZIN1, B4GALNT4, BAZ2A, BGN, BICC1, BIRC2, BLTP1, BNC2, BOD1, BRD3OS, BTBD3, BTN3A3, C14orf119, C1GALT1C1,
C1GALT1C1L, C20orf141, C21orf91, C5orf24, C6orf89, CAMKK2, CC2D2A, CDA, CDK18, CDK4, CDKN2A, CEP170, CFAP206, CFAP251, CFAP410, CFAP68, CHD7, CHMP5, CHST11, CLIP2, COA7, COMMD3, COPS5, COQ8A, CPNE7,
CPVL, CRLF2, CSDE1, CSF2RA, CSNK1G3, CSNK2A2, CSPP1, CTBS, CTC1, CTNS, CUL4B, CYP19A1, CYRIB, CZIB, DAZAP2, DCAF10, DCAF12, DCLK2, DCP1B, DCTN2, DENND2A, DENND5B, DENR, DFFA, DHX40,
DISC1, DNAAF9, DNAH5, DNAJB4, DNAJC7, DNTTIP2, DOCK7, DPH1, DPH5, DPP4, DRG2, DSCAML1, DTX3, DUSP16, DVL2, DYNC1LI1, DYNC2H1, DYRK2, EDIL3, EFR3A, EGFR, EIF2B1, EIF3E, EIF3G, EIF4B,
EIF4G3, ELOC, ELP3, EN1, ENPEP, EPN2, ERGIC2, ERGIC3, ETS1, EXOSC7, F2R, FAM162A, FBLL1, FBRSL1, FBXL20, FBXO10, FBXO17, FBXO41, FMNL2, FNTA, FOXJ3, FOXO3B, FRS2, FYCO1, GABARAP,
GABARAPL1, GABRB3, GABRQ, GATC, GBX1, GDPD5, GFRA1, GJD3, GLIS3, GLMN, GLMP, GNG12, GNG5, GNS, GRIK4, GRIN2D, GRSF1, GSDME, GTF2B, GTF2E2, GTF2F2, H1-3, H2BC9, H3C7, HCAR1,
HDGFL3, HFM1, HHIPL2, HKDC1, HNF1A, HNF4G, HOXC10, HOXC13, HRK, HSPA13, HSPA4L, HYI, ID2, IGDCC4, IGF2BP1, IL31RA, IMPA1, INSR, INTS13, IPO8, ITGB3, JAK1, JUN, KAT6B, KCNH1,
KCNIP1, KDM2B, KDM4A, KIAA1143, KIF25, KIF3A, KIF3C, KIZ, KLHL9, LANCL2, LAPTM4B, LARS1, LCN10, LDHB, LEPROT, LGALS7B, LIMD2, LNX1, LOC102724428, LOXL2, LRP12, LZTFL1, MACROD1, MAN1A2, MAP2K7,
MAP7D3, MAPKAPK5, MARCHF9, MAST2, MBD4, MCOLN1, MCRS1, MED13L, MICOS10-NBL1, MIGA1, MINK1, MLLT3, MLXIP, MMAA, MMACHC, MNMIP1, MOSPD1, MRC2, MRE11, MRPL13, MRPL37, MRPL42, MRPS17, MRPS25, MRPS35,
MSANTD4, MSI1, MTG2, MTMR2, MTMR9, MTURN, MXI1, MYBBP1A, MYC, MYH10, MYL6B, MYO1E, NAA25, NACA, NAV1, NCOA2, NEDD4L, NFRKB, NINL, NISCH, NKAPD1, NKX2-2, NKX3-2, NLGN2, NOP14,
NOTCH2, NRAS, NRDC, NRK, NSUN4, NTAQ1, NUAK1, NUP88, OAF, OGA, OGDHL, OS9, OSBPL9, P3H1, P3H2, PABPC1, PAEP, PAFAH1B1, PAWR, PAX6, PAX8, PBX1, PCDHA10, PCDHA8, PCDHGA5,
PCDHGC3, PCED1B, PDCD4, PDE1C, PDE4A, PDGFRB, PDHB, PEX5, PFKM, PGAM5, PGRMC2, PHF20, PHF23, PHKG1, PIGK, PIK3R2, PIP4K2C, PKN2, PLCB1, PLCG1, PLD2, PLEKHA6, PLEKHO1, PNMA2, POMGNT2,
POPDC1, PPM1E, PPM1H, PPP1R3B, PPP3CA, PRDM4, PRELID3B, PRKAA2, PRKRIP1, PRR13, PSD3, PTCD2, PTDSS1, PTPN11, PTPRF, PTPRG, PUM1, QARS1, RAB29, RAB2A, RAB5A, RAB5B, RAB6B, RABEP1, RACK1,
RASA3, RASGRF2, RB1CC1, RBBP9, RBCK1, RBM7, RBMS3, RBPMS, RBSN, RCL1, RETREG2, RHOBTB1, RIN2, RLF, RNASEK, RNF11, RNF123, RNF212, RNF220, RPF2, RPL14, RPL15, RPL18A, RPL22L1, RPL34,
RPL35A, RPL36A, RPL39, RPL5, RPL6, RPL7, RPS3A, RPS4X, RPS6, RRM2B, RRP1B, RSL24D1, RTL3, RUNDC3B, RYBP, SCAMP1, SCAMP5, SCN8A, SEC61G, SELENOF, SERBP1, SERF1A, SFMBT1, SH3GLB1, SHC2,
SHFL, SHOX2, SIDT2, SIK3, SIM2, SINHCAF, SLC10A4, SLC16A1, SLC19A1, SLC22A3, SLC25A38, SLC25A46, SLC26A2, SLC30A7, SLC35F2, SLC35F3, SLC38A1, SLC39A14, SLC43A2, SLC7A7, SLCO1B3-SLCO1B7, SLU7, SMARCC1, SMIM26, SNX7,
SOS1, SPANXN3, SPATA9, SPATC1L, SPECC1, SRFBP1, SRGAP2, SRGAP2B, SRGAP2C, SRPX, SRSF12, STAC, STARD9, STAU2, STUM, STXBP1, SVBP, TASP1, TBC1D32, TBKBP1, TBX2, TCAIM, TCEANC2, TCP11, TERF1,
TFAP2A, TFPI, TGIF2, TIMD4, TIMM8A, TM6SF2, TMED5, TMEM120B, TMEM230, TMEM263, TMEM69, TMEM70, TMLHE, TMOD2, TNFRSF10D, TNFRSF25, TOPORS, TPD52, TRIM15, TRNP1, TRPC1, TSPAN31, TSPYL5, TTC3, TXLNG,
TXNDC12, TYW3, UBE2K, UBE2V2, UBE2W, UBE3B, UBR5, UGCG, ULBP1, ULK2, USH1C, USP22, USP24, USP25, USP30, USP33, USP46, UST, UTP25, VAMP5, VCPIP1, VGLL3, VOPP1, VPS11, WARS2,
WASF1, WDR3, WDR59, WDR6, WDR81, XAGE1A, XCL1, YBX1, YEATS2, YWHAE, ZBED3, ZBTB10, ZBTB46, ZC2HC1A, ZDHHC8, ZFAND1, ZFAT, ZFTA, ZFYVE9, ZMYM3, ZNF280A, ZNF286A, ZNF33A, ZNF385A, ZNF441,
ZNF516, ZNF605, ZNF665, ZNF667, ZNF691, ZNF697, ZNF706, ZNF740, ZNF862, ZSCAN20, ZSCAN5A, ZSWIM6, ZYG11B, ZZZ3

Down-regulated or lower (667):
AAGAB, ABAT, ABCA4, ABCB11, ABCF1, ABHD16A, ABHD17C, ABHD2, ACBD6, ACP2, ADAM10, ADAM8, ADGRF4, ADGRF5, ADSS1, AGFG2, AIFM2, AKAP9, AKR1B1, AKR1E2, ALCAM, ALDH3A2, ALG12, ALKAL1, ANKRD65,
ANXA7, API5, APIP, APOBEC3B, APOBEC3C, AREL1, ARHGAP27, ARHGAP32, ARHGAP40, ARHGEF1, ARPC5L, ARPIN-AP3S2, ARRDC1, ASS1, ATAD5, ATOSA, ATP11B, ATP1B3, ATP5F1C, AUTS2, B3GNT2, B3GNT3, BAG6, BAIAP2L1, BANK1,
BATF, BAZ1B, BDH1, BID, BLCAP, BLTP3A, BMAL2, BRAT1, BRD2, BRPF3, BUB1B-PAK6, BZW1, C6orf47, C6orf89, CABIN1, CADPS2, CALM2, CALU, CANT1, CAPN15, CAPN8, CBX4, CBX7, CBY1, CCDC134,
CCDC33, CCDC47, CCDC57, CCDC6, CCL17, CCND1, CCP110, CCPG1, CCZ1B, CD274, CD2AP, CD55, CD99, CDC5L, CDH5, CEACAM6, CENPN, CEP72, CERS6, CH25H, CHORDC1, CHTF18, CHURC1-FNTB, CIART, CIB1,
CLDN8, CLDND1, CLIC1, CLPTM1L, CMC2, CNOT12, CNPY3, COG7, CORO1A, CORO2A, COX19, CPNE1, CRELD2, CRISP3, CROT, CRYBG1, CRYBG3, CSNK1E, CSNK2B, CST4, CTDSPL2, CTF1, CTSD, CXCR1, CYB561,
CYB5B, CYP2S1, CYP51A1, DAXX, DCLRE1C, DEF6, DEK, DERL3, DESI2, DGAT1, DGCR6L, DHRSX, DHTKD1, DMPK, DMRTA2, DNA2, DNAJB1, DNAJC21, DNPEP, DOCK8, DOCK9, DPP9, DRD1, DUOXA2, E2F3,
ECE1, ECH1, ECM1, EFCAB11, EFR3B, EHBP1L1, EHF, EIF1AY, EIF2AK1, EMC4, EMC7, EME1, EML1, EMP1, EMP2, ENTPD3, EP300, ERAP2, ERI2, ETFA, ETV3, EVC2, EXOC2, EXOC5, EXOSC1,
F8A2, F8A3, FA2H, FADS2, FAM107B, FAM111B, FAM120AOS, FAM222A, FANCA, FANCE, FASN, FBH1, FBLN1, FBP1, FBXO7, FBXO9, FBXW10B, FBXW2, FBXW4, FERMT1, FES, FGF20, FIRRM, FOXA1, FOXA3,
FSIP2, FSTL4, FUCA1, FUCA2, FUT3, FXYD3, FZD1, FZD5, GALNT1, GCHFR, GDI2, GDPD3, GET4, GGCT, GHITM, GK5, GLRX5, GM2A, GMDS, GNE, GOLGA8B, GOLT1A, GOSR1, GPATCH11, GPD2,
GRHL1, GRK1, GRK2, GSE1, GSK3A, GSPT1, GSTT2B, GTPBP1, H2BC5, H4C15, HAS3, HEBP2, HELLS, HIRIP3, HLA-A, HLA-B, HLA-C, HOOK2, HOXB7, HOXD10, HOXD11, HOXD3, HROB, HS3ST1, HS6ST2,
HSP90AB1, HSPA14, IDE, IDH1, IER5, IFI27L1, IFITM2, IGFBP4, IL4R, ILF2, INAFM2, IQANK1, IQCE, IQGAP1, IREB2, IRF2BPL, IRF5, IRX1, ITGA2, ITPKA, ITPR3, ITPRID2, JOSD1, KANK1, KAT8,
KCNK5, KCNN4, KCTD20, KDELR2, KDM5D, KHDRBS2, KHNYN, KIAA1671, KIF22, KLF5, KLF9, KLRF1, KRT13, KRT6A, KRT6B, L3MBTL2, LAMA4, LARGE1, LARP4B, LDLRAP1, LGALS3BP, LGALS9C, LGALSL, LGMN, LIMK2,
LIPG, LITAF, LLGL2, LMF2, LMO3, LONRF2, LPAR1, LPCAT4, LRIG1, LRRC14, LRRTM1, LSM2, LYLDT1, LYSMD4, MACROH2A1, MAD2L1BP, MADD, MAGEC1, MAOA, MAP2K1, MAP3K9, MAPK13, MAPK14, MBIP, MBOAT1,
MBOAT2, MCM10, MCM3, MCM5, MCTP2, MERTK, MESD, MEST, METTL21A, METTL27, METTL9, MFSD11, MFSD2A, MGAM, MGAM2, MICALL2, MIDN, MIOS, MMP7, MMS22L, MOB1A, MPO, MPP7, MREG, MRM2,
MRS2, MSH6, MST1R, MT1X, MUC20, MYCN, MYO18A, MYO19, MYO5C, NAA50, NAPRT, NAPSA, NBEAL2, NBPF3, NCAPG2, NCAPH2, NDOR1, NDUFA8, NDUFB10, NEBL, NELFE, NETO1, NFATC2IP, NFKBIB, NLRP2B,
NMNAT2, NOL12, NOMO2, NOMO3, NOTCH3, NPBWR2, NPC2, NPTN, NQO2, NR2F1, NRCAM, NRM, NT5C2, NUBP2, NUDT8, NUP50, NXPH2, ODR4, OSBPL3, OSTF1, PABPC4L, PADI1, PALB2, PARN, PCDH18,
PCSK9, PCYOX1, PDE8A, PDIA3, PDIA4, PDIA6, PDXDC1, PER3, PEX11B, PFKFB2, PGAP2, PGP, PHEX, PHF2, PHF5A, PHYHIPL, PICK1, PIGW, PIH1D1, PIM3, PIWIL1, PKM, PKP1, PLAT, PLCE1,
PLEK2, PLEKHG4B, PLEKHM1, PLXNB2, PNKP, PNPLA8, POLDIP3, POLGARF, POLH, POMC, PPFIBP2, PPIL1, PPP1R11, PPP1R16A, PPP1R3C, PPP1R7, PPP2R5D, PPP4R3A, PPY, PRIM2, PRKCH, PRMT2IP, PRODH, PRSS36, PSG8,
PSMA1, PSMC1, PSMC2, PSMC4, PSMD11, PSME4, PSTPIP2, PTPRT, PYCARD, QRICH2, R3HDM4, RAB14, RAB1A, RAB38, RAB40C, RAB8A, RABGAP1, RAD51C, RANBP1, RANBP9, RAPH1, RBBP8, RBX1, RCAN2, RELCH,
RFFL, RFXANK, RMDN3, RMI1, RMI2, RMND5B, RNASE1, RNASEH2A, RNF138, RNF144B, ROGDI, RPL39L, RPP21, RPS4Y1, RRAD, RREB1, RRP7A, RTKN2, S100A2, S100A6, S1PR3, SACK1A, SANBR, SCAMP2, SCGB2A1,
SDC1, SDCBP2, SDF2L1, SEC14L2, SEC14L3, SEL1L, SELENOO, SELENOS, SEMA4A, SEPHS1, SERPINB1, SERPINB5, SERPINB9, SETBP1, SGF29, SGMS1, SGSM3, SHROOM4, SIDT1, SIX5, SLC15A2, SLC16A2, SLC20A1, SLC22A23, SLC22A31,
SLC25A45, SLC26A5, SLC35B3, SLC39A7, SLC39A9, SLC50A1, SLC71A2, SLITRK5, SLK, SLX1A, SMARCB1, SMARCD2, SMDT1, SMG7, SNAPC5, SNRPN, SNURF, SORCS2, SORL1, SOS2, SOX14, SPACA4, SPATA33, SPECC1L, SPG11,
SPRR2E, SPRR2F, SPRR3, SPTBN5, SREBF2, SRMS, SRPK1, SSR1, ST20-MTHFS, ST3GAL1, STAMBP, STAP2, STK17B, STRN, STS, STX1A, SUCO, SUV39H1, SUV39H2, SYK, SYNGR2, SYT17, SYTL1, TAOK2, TAOK3,
TASOR2, TBC1D10B, TBL1Y, TCF20, TECR, TEDC2, TFAP2C, TFF1, TGFA, THAP12, TJP2, TLCD1, TLE5, TMC6, TMED10, TMEM184A, TMEM214, TMEM40, TMEM41B, TMEM87A, TMEM87B, TMOD3, TMPRSS11E, TMSB4Y, TNFRSF11A,
TNRC6A, TOB1, TOMM6, TOR1AIP1, TOR3A, TP53I11, TPMT, TRAF4, TRIM16, TRIM24, TRIM27, TRIM29, TRIM39, TRIP4, TRPM4, TSPAN13, TSPAN15, TSPAN3, TTC9, TXNDC5, TXNRD3, UBB, UBE2F, UBE2L3, UBE3C,
UBQLN4, UFD1, UGGT1, UGP2, UPK3BL2, UQCC2, UQCR10, USP7, USP9Y, UTY, VCAN, VDR, VGLL1, VPS52, VRK2, VRK3, VSNL1, WDHD1, WDR90, WIPF1, WNT10A, XPNPEP3, XRCC6, YIPF3, ZBED2,
ZBED4, ZBTB7B, ZDHHC4, ZFY, ZFYVE19, ZMYND11, ZNF132, ZNF398, ZNF410, ZNF451, ZNF519, ZNF592, ZNF714, ZNF880, ZSCAN12, ZWILCH, ZWINT
